Organism: Homo sapiens
Source: Enrichr library Drug Perturbations from GEO
Set type: genes differentially expressed after treatment with a drug or compound
Resource: http://www.ncbi.nlm.nih.gov/geo/

Up-regulated or higher (303):
ABHD14B, ANKRD36B, ANLN, ANO5, ANXA3, APAF1, ARHGAP12, ATF7IP2, ATG14, ATP1B1, ATXN2, BACC1, BCHE, BHLHE40, BMP2, BOD1, BRD2, BTAF1, BTBD18, BTBD3, BTLA, C2CD2, CAMSAP2, CBLB, CCL20,
CCNG2, CCNL1, CD200, CD24, CEP152, CEP170, CETP, CFP, CHIC2, CLCN6, CLIP2, CLK1, CLK2, CLK3, CLK4, CNN3, CPNE8, CREBRF, CSF2RB, CSRNP1, CT45A1, CT45A3, CXCL9, CXCR4, CYBRD1,
CYP1B1, DAPK1, DCAF6, DEDD2, DENND2D, DENND3, DGKD, DNAJB1, DNAJB4, DSC2, DSG2, EBI3, EGR1, EPS8, FAM13A, FAM78A, FBXO31, FCER2, FHOD3, FSCN1, G2E3, GAS2, GAS2L3, GCNA, GCSAM,
GEM, GFOD1, GIMAP7, GMCL1, GOLGA4, GOLGA8A, GOLGA8B, GORAB, GPR146, GPR65, GUCY1B1, HAPSTR1, HAUS3, HBP1, HEATR5A, HELZ, HEY1, HILPDA, HJURP, HLA-DRB1, HNRNPU, HSPA1A, HSPA1B, HSPA2, HSPB1,
ID3, IGLV2-11, IGLV2-23, IKZF2, IL18R1, IL32, IRS2, ITGAV, JMY, JUP, KCND2, KCNN2, KDM2A, KDM2B, KDM5B, KHDC4, KIF20A, KIF21A, KLHDC10, KLHL15, KLHL2, KMT2E, KRCC1, LEMD3, LOC100131564,
LOC100134445, LOC100190986, LOC100286909, LOC100507153, LOC100507237, LOC100507455, LOC100510649, LOC114224, LOC285812, LOC389831, LOC729162, LRCH1, LRMDA, LTA, MAFF, MALAT1, MAP3K8, MARCKSL1, MED26, MEST, MIRLET7D, MMP7, MNX1, MORC3, MOSPD2,
MSANTD2, MSMO1, MT-CO1, MT-CO2, MT-ND2, MT-ND4, MXD1, MYCBP2, MYLIP, NBPF10, NBPF15, NEIL3, NEURL3, NEXMIF, NFAT5, NFIL3, NFKBIE, NOD2, NOL4, NPIPB5, NPTN-IT1, NR2F2, NR3C1, NR4A2, NUFIP2,
NUTM2B-AS1, OSR2, PAN3, PANK1, PARD3, PER1, PFN1, PIAS1, PIK3R6, PIM3, PLA2G4A, PLAG1, PLOD2, PLS3, PMS2P9, PNRC1, POGZ, POLG2, POU2F1, PPIL4, PPP1R15A, PPP1R3B, PRDM10, PRKCH, PRPF38B,
PRR18, PRRX1, PSRC1, PTPN6, PUM1, RABGAP1, RAI14, RASA1, RASA4CP, RASGRP1, RBM38, RFX3, RFX7, RGS1, RGS2, RHOH, RHOV, RIT1, RLF, RND1, RNF111, RPS24, RSBN1, RSRC2, RSRP1,
RUMY4, RUSC1-AS1, S100PBP, SAMTOR, SCHIP1, SDCBP, SDHAP2, SEC24B, SEPTIN10, SERTAD1, SERTAD2, SERTAD3, SIRT1, SLAIN1, SLAMF1, SLC12A6, SLC25A36, SLC2A14, SLC2A3, SLC38A2, SLCO5A1, SMAD7, SMG1P3, SNX7, SOWAHC,
SOX9, SPRY2, ST3GAL6, STAG3, STK3, TAF1A, TDRD12, TIMP1, TIPARP, TNF, TNFRSF11B, TOGARAM1, TRIM56, TXNIP, UBD, UBXN7, UGCG, UHRF2, UNC119, UNC13C, UPP1, USP37, VEGFA, VGLL4, WDR45B,
WDR47, XCL1, XCL2, XIST, YEATS2, ZBED8, ZBTB25, ZBTB34, ZBTB41, ZFY, ZKSCAN1, ZNF12, ZNF211, ZNF217, ZNF222, ZNF296, ZNF304, ZNF322, ZNF331, ZNF394, ZNF432, ZNF516, ZNF608, ZNF609, ZNF615,
ZNF654, ZNF823, ZNF827

Down-regulated or lower (297):
ABCD3, ABHD13, ACOT4, ADNP2, ALKBH3, ALKBH6, ALOX5AP, APELA, APEX2, APH1B, ARHGEF3, ARL4A, ARRDC3, BCAR3, BCAS2, BLOC1S4, BORCS7, C15orf40, C16orf54, C6orf120, CASP6, CASP7, CAV1, CCDC86, CCL3,
CCL4, CCNE2, CCR1, CD19, CD38, CDC16, CDC6, CDCA4, CEBPB, CENPU, CHAC2, CHCHD7, CHST2, CLC, CMPK2, CNOT11, COMMD2, COP1, COX20, CPT2, CRELD2, CUL2, CXCL13, CXCL8, CYB561A3,
CYBC1, CYP20A1, DACT1, DDX1, DERL2, DHRS3, DLEU2, DNAJB11, DNTTIP2, DTD2, EBNA1BP2, EEF1E1, ELAC1, EMG1, ENC1, ENDOD1, ENO1-AS1, EPSTI1, ETF1, F2R, F8A1, FADD, FAHD1, FAIM, FAM107B,
FAM114A2, FAM229B, FAM30A, FCAMR, FCRL4, FCRL5, FEN1, FGFBP2, GBP2, GFI1, GINS3, GPHRA, GPR15LG, GPR34, GSTM3, GTF2H2, GYG1, H1-0, H2AC6, HMOX1, HPDL, HSPA13, HSPA14, HSPA5, ID2,
IDNK, IER3, IFI27, IFIT1, IFIT3, IFIT5, IFNG, IGHV5-78, IGKV1-5, IGKV3D-15, IGLV1-36, IGLV1-40, IGLV4-60, IL10, IL12B, IL17RB, IMPACT, INTS5, INTS6-AS1, ISG20, ITM2B, KBTBD8, KCTD14, KLHDC2, LCE1B,
LINC00158, LINC00996, LINC01215, LOC100130476, LOC100287628, LOC100287927, LOC100288675, LOC100505584, LOC100505650, LOC100506761, LOC100506935, LOC100509558, LOC100996579, LOC400099, LOC652493, LOC728903, LXN, MAEA, MAGOHB, MARCHF5, MAT2A, MCAT, MED29, METTL18, MIR22HG,
MIS12, MPEG1, MROCKI, MROH7, MRPL1, MRPL46, MSTO1, MT1E, MT1F, MT1H, MT1HL1, MT1X, MT2A, MTERF1, MTMR6, MYDGF, MZB1, NAA50, NABP1, NAE1, NAP1L5, NCBP2AS2, NCF4, NIBAN1, NIP7,
NIPA2, NUP160, OASL, ORMDL2, P2RY8, PAK1IP1, PARL, PCGF6, PDF, PET117, PHF5A, PIGW, PKIG, PLD6, PLPP5, PLPP6, PMM2, PNO1, POLE2, POLE3, PPIL1, PPP2CA, PRMT6, PUS7, RAB27A,
RAB30-DT, RANBP6, RIOX1, RIPK1, RNASEH1, RPL23AP82, RPS27L, RRAD, RRP15, RRS1, RSAD2, RSPH1, RSPH10B2, RTP4, RXYLT1, S100A4, SCAND1, SCO2, SDF2L1, SDR42E1, SELL, SERPINB9P1, SERPIND1, SGK3, SIGLEC10,
SLC16A6, SLC25A32, SLC26A11, SLC35B1, SLC35E3, SLC7A11, SLC7A5, SLFN5, SNX9, SPARC, SRSF2, SRSF5, SRSF6, SRXN1, ST20-AS1, TENT5C, THEM4, TIGAR, TIGD2, TIGIT, TIMM23, TIPIN, TLCD1, TLR1, TLR7,
TM2D2, TMA16, TMBIM4, TMED7, TMEM14A, TMEM154, TMEM184B, TMEM185B, TMEM200A, TMEM208, TMEM255A, TMEM45A, TMEM68, TMX2, TNFRSF17, TNFSF10, TOE1, TOR1A, TP53I3, TRIP4, TRMT10C, TRMT6, TSN, TSPYL5, TTC14,
TTC32, TUBB6, UBA5, UNC50, UNG, URB2, UTP15, UTP3, WIPI1, XAF1, ZBED10P, ZBED2, ZBTB24, ZFP69B, ZMPSTE24, ZNF100, ZNF165, ZNF367, ZNF558, ZNF559, ZSCAN9, ZWINT

Gene list: methylphenidate DB00422 human GSE52889 sample 3307
Study: GSE52889
